# CPC006 LOVO 6H-BRD-K43620258-80.0

Organism: Homo sapiens
Source: Enrichr library LINCS L1000 Chem Pert
Set type: genes differentially expressed after treatment with a drug or compound
Resource: https://clue.io/

Up-regulated or higher (128):
- LSM14A (LSM14A mRNA processing body assembly factor)
- ARHGEF16 (Rho guanine nucleotide exchange factor 16)
- ZC3H7B (zinc finger CCCH-type containing 7B)
- ENTREP3 (endosomal transmembrane epsin interactor 3)
- IL27RA (interleukin 27 receptor subunit alpha)
- CALM1 (calmodulin 1)
- MTMR1 (myotubularin related protein 1)
- FYN (FYN proto-oncogene, Src family tyrosine kinase)
- CRBN (cereblon)
- XPNPEP2 (X-prolyl aminopeptidase 2)
- CREB1 (cAMP responsive element binding protein 1)
- PRKAG2 (protein kinase AMP-activated non-catalytic subunit gamma 2)
- POLE2 (DNA polymerase epsilon 2, accessory subunit)
- SLC27A3 (solute carrier family 27 member 3)
- PAX4 (paired box 4)
- RNF19A (ring finger protein 19A, RBR E3 ubiquitin protein ligase)
- AK2 (adenylate kinase 2)
- HTR3A (5-hydroxytryptamine receptor 3A)
- MNAT1 (MNAT1 component of CDK activating kinase)
- JPT2 (Jupiter microtubule associated homolog 2)
- ETV2 (ETS variant transcription factor 2)
- CCL25 (C-C motif chemokine ligand 25)
- CARD10 (caspase recruitment domain family member 10)
- GOLGA2 (golgin A2)
- KIF2A (kinesin family member 2A)
- CTNNAL1 (catenin alpha like 1)
- FAM149B1 (family with sequence similarity 149 member B1)
- FAAP100 (FA core complex associated protein 100)
- PLCE1 (phospholipase C epsilon 1)
- PPIA (peptidylprolyl isomerase A)
- MAIP1 (matrix AAA peptidase interacting protein 1)
- GAPDH (glyceraldehyde-3-phosphate dehydrogenase)
- RNASEH2A (ribonuclease H2 subunit A)
- WASHC3 (WASH complex subunit 3)
- EDEM3 (ER degradation enhancing alpha-mannosidase like protein 3)
- C5 (complement C5)
- HDC (histidine decarboxylase)
- EPOR (erythropoietin receptor)
- NALF1 (NALCN channel auxiliary factor 1)
- TM4SF1 (transmembrane 4 L six family member 1)
- PIGH (phosphatidylinositol glycan anchor biosynthesis class H)
- ATP11B (ATPase phospholipid transporting 11B (putative))
- SLC29A1 (solute carrier family 29 member 1 (Augustine blood group))
- DBH (dopamine beta-hydroxylase)
- LMO4 (LIM domain only 4)
- CDC14A (cell division cycle 14A)
- GRIK1 (glutamate ionotropic receptor kainate type subunit 1)
- ASPN (asporin)
- IFNA2 (interferon alpha 2)
- LIMCH1 (LIM and calponin homology domains 1)
- NPRL3 (NPR3 like, GATOR1 complex subunit)
- VWA7 (von Willebrand factor A domain containing 7)
- IFI44L (interferon induced protein 44 like)
- CDHR1 (cadherin related family member 1)
- LEPR (leptin receptor)
- OGFRL1 (opioid growth factor receptor like 1)
- PKP3 (plakophilin 3)
- HSD17B11 (hydroxysteroid 17-beta dehydrogenase 11)
- IGFALS (insulin like growth factor binding protein acid labile subunit)
- MELK (maternal embryonic leucine zipper kinase)
- TAOK2 (TAO kinase 2)
- ARHGEF3 (Rho guanine nucleotide exchange factor 3)
- FBXL12 (F-box and leucine rich repeat protein 12)
- DNAH9 (dynein axonemal heavy chain 9)
- PLS1 (plastin 1)
- INF2 (inverted formin 2)
- ANK1 (ankyrin 1)
- SIRT3 (sirtuin 3)
- COQ8A (coenzyme Q8A)
- TOR1AIP1 (torsin 1A interacting protein 1)
- IMPDH1 (inosine monophosphate dehydrogenase 1)
- HEATR1 (HEAT repeat containing 1)
- TRIM13 (tripartite motif containing 13)
- ARIH1 (ariadne RBR E3 ubiquitin protein ligase 1)
- DTX2 (deltex E3 ubiquitin ligase 2)
- ASRGL1 (asparaginase and isoaspartyl peptidase 1)
- FBN1 (fibrillin 1)
- INTS9 (integrator complex subunit 9)
- WASHC4 (WASH complex subunit 4)
- MARS1 (methionyl-tRNA synthetase 1)
- PPFIBP2 (PPFIB scaffold protein 2)
- CDK13 (cyclin dependent kinase 13)
- HTR5A (5-hydroxytryptamine receptor 5A)
- GABRB3 (gamma-aminobutyric acid type A receptor subunit beta3)
- KDM4A (lysine demethylase 4A)
- TM9SF1 (transmembrane 9 superfamily member 1)
- ADH5 (alcohol dehydrogenase 5 (class III), chi polypeptide)
- ITGA5 (integrin subunit alpha 5)
- EZH1 (enhancer of zeste 1 polycomb repressive complex 2 subunit)
- HSPH1 (heat shock protein family H (Hsp110) member 1)
- ING1 (inhibitor of growth family member 1)
- MACO1 (macoilin 1)
- NOS3 (nitric oxide synthase 3)
- IPO9 (importin 9)
- HLF (HLF transcription factor, PAR bZIP family member)
- ERLIN1 (ER lipid raft associated 1)
- NABP1 (nucleic acid binding protein 1)
- ITGA6 (integrin subunit alpha 6)
- APEH (acylaminoacyl-peptide hydrolase)
- NRP2 (neuropilin 2)
- PTK2B (protein tyrosine kinase 2 beta)
- SSBP2 (single stranded DNA binding protein 2)
- AMDHD2 (amidohydrolase domain containing 2)
- CCDC144A (coiled-coil domain containing 144A)
- CCHCR1 (coiled-coil alpha-helical rod protein 1)
- DNMT3L (DNA methyltransferase 3 like)
- CCKAR (cholecystokinin A receptor)
- DSG2 (desmoglein 2)
- HNF4G (hepatocyte nuclear factor 4 gamma)
- DUSP5 (dual specificity phosphatase 5)
- CLDN7 (claudin 7)
- COL4A3 (collagen type IV alpha 3 chain)
- NR0B2 (nuclear receptor subfamily 0 group B member 2)
- C2CD5 (C2 calcium dependent domain containing 5)
- UBQLN2 (ubiquilin 2)
- CNOT8 (CCR4-NOT transcription complex subunit 8)
- CA14 (carbonic anhydrase 14)
- CARMIL1 (capping protein regulator and myosin 1 linker 1)
- DICER1 (dicer 1, ribonuclease III)
- ITGB4 (integrin subunit beta 4)
- TCERG1 (transcription elongation regulator 1)
- CAV1 (caveolin 1)
- CBLL1 (Cbl proto-oncogene like 1)
- NAXD (NAD(P)HX dehydratase)
- BHLHE40 (basic helix-loop-helix family member e40)
- NR0B1 (nuclear receptor subfamily 0 group B member 1)
- AKR1C2 (aldo-keto reductase family 1 member C2)
- TAPBPL (TAP binding protein like)

Down-regulated or lower (91):
CAPN1 B4GALT1 TGFBR2 CSNK2A1 NGRN ZNF91 RALB DNAJB1 RECK CTTN BBOX1 FAM13A HOOK2 ASCL1 FAM222B GATA2 COPB2 CNTN2 ASB8 CASP3 CUL4B CCND3 CRYZ LIG3 CDH2
ANXA11 TIMM17B ADCY1 CENPC EBP COG7 BEX4 KNOP1 DDX3X CALM3 DNAJB5 ELP5 ACOT7 SGF29 HMG20B CNTNAP1 ENTPD4 OXCT1 HUS1 CRYBB1 DAXX RXYLT1 HNRNPH2 CASP7 SLC25A46
CHML SMNDC1 DPY19L2P2 YRDC PCM1 SESN1 EML3 ATP6V1D REEP4 MAPKAPK2 NUS1P3 TJP1 CDC25C ADAM3A FH CCNC DCAF6 GPAA1 IQGAP1 GRIN1 DOT1L NALF2 SATB1 BHMT2 STAT5B
ZNF862 DNM1 CLSTN1 SPX FAM120A EHBP1 ADGRE5 KIFBP PMM2 ALDOA PTK2 MACF1 HFE CBLB FERMT2 DNPH1
